Gene set: TOP1 GSE7161 mcf7:128
Species: Homo sapiens
Database: Enrichr library MCF7 Perturbations from GEO
Study: GSE7161
Set type: genes differentially expressed in MCF7 cells after a perturbation
Resource: http://www.ncbi.nlm.nih.gov/geo/

Up-regulated or higher (329):
GLYATL2, KLHL41, DRD1, RASD2, LOC100131298, TOX3, FBXL8, RASGRP1, TCN1, LOC348162, LOC100507028, LOC100131510, AMELY, LAMP3, GRPR, SMR3B, LINC00886, NKX6-2, WFDC11, TSPAN4, TRPM4, LOC100506728, C19orf33, GUCY1B2, FOS,
LOC101928516, LRCH2, HERC2P3, HEY2, AIRE, SYTL5, LRRTM4, LOC157562, TRAPPC6A, TPSB2, OVAAL, BDKRB2, ANKRD24, TSPOAP1-AS1, DDX60, CCDC26, ARHGAP36, TENM4, CCDC102B, SMNP, PLIN4, CCL5, PRSS23, GNB4, SETBP1,
TSPAN5, TH, LOC440346, LOC101928435, LINC00550, CHIAP2, LY6E, KANK3, SOX2-OT, AGR2, GPR143, LINC00173, JARID2-AS1, BFSP1, LOC101927616, LOC101928978, MIR137HG, ZNF155, LOC100505774, LOC101929528, SEPTIN9, PSORS1C1, SHANK2-AS3, PRKAR2A, HCFC1R1,
PCP4, OLFML3, FMR1NB, IFIT1, ADAM8, LOC554207, CCL11, CCR7, VXN, LOC100128868, IGSF1, HSD11B1L, DUSP4, PGR, ZBTB45, DCST2, ACOT2, CLDN1, ZNF818P, RSPH6A, LOC100507501, TMEM238, FOXO3B, LPAR4, SSTR5,
RGN, A1BG-AS1, PC, PDZK1, S100A3, PDLIM3, ELOA-AS1, ATP7B, RGMB-AS1, RASA4CP, ZC3HAV1L, PGCKA1, RGPD1, CYTIP, MYBPH, MGP, SMIM21, LOC101928009, LINC00654, FNDC7, LOC100507215, EMP3, LITAF, HSPB9, MT1HL1,
IGLL1, KRT15, LOC642426, POLD4, PPP1R3A, KLRC3, ADAMTS15, SUSD5, KLK11, RRAS, IRF9, DBIL5P2, OAS1, MUC5B, LPO, PKDCC, PIP5KL1, ANKRD30A, NPPA, SOST, ZNF284, P2RX4, ANG, ELAPOR1, SMAD5-AS1,
LOC100505764, KRT16, CCR10, TECRL, LINC00319, MCRIP1, PRAG1, SNHG4, ANKRD7, COQ8A, MT2A, RAPGEFL1, GJA1, FAM47C, WDR86-AS1, SMOX, LINC00494, LOC101928460, COL5A1, FCMR, NCF2, IFIT2, EHF, TEX38, HOMER3,
RBFADN, TST, APCDD1, CRYAA, RPL23AP53, H19, LOC729652, SUGT1P1, HMGN2P46, ZNF222, KLRC1, CCN5, LOC100132891, SP110, PLEKHS1, PXDN, IFI6, MT1E, TFF3, MIR770, TMEM91, ANKRD29, MT1X, VIP, PDCD4-AS1,
LOC100288954, FGF10-AS1, SPON2, LOC101927870, HSPC088, DNAL4, ABLIM3, DLGAP2-AS1, IFNK, LOC100129476, MXD3, LOC100507291, LOC101928386, LINC01255, SORCS2, NAA80, CTSD, CACNG4, SLC9A7, NAP1L3, EGFEM1P, WHRN, GOLM1, MC5R, CPS1-IT1,
IFITM10, MIR210HG, SNCB, TINAGL1, AIM2, ESPNP, LHB, LOC101928767, SAMD9, CALB2, PCDHGB6, ELF5, LOC100510224, ISG15, SLC7A10, TREML2, PLEC, IFI44L, GRP, PCDHB11, AURKC, ACOXL, LOC401052, LOC100506918, LOC100507448,
IL11RA, MVP, BHLHE40, PLXNB3, PPM1J, ABCC3, TNC, LOC100507307, CCDC3, TMEM151A, LOC100507461, MIR3663HG, LINC00261, C7orf57, GCAT, HSD17B3, MPPED2, LOC101927003, SDHAF3, IFI35, LINC00382, R3HDML, LOC100505718, LOC101928989, TSPAN1,
SH3GL1P1, GPR39, BACC1, HPGD, MYRFL, TGM2, KCNF1, PREX1, REN, CLIP2, MUCL1, TNFSF15, GAL3ST3, LOC101928519, GFI1, PADI3, KRT81, IGFBP5, CLMP, SRRM2-AS1, SLC29A4, SAP30L-AS1, NPY4R, MIR503, RSPH1,
PDK2, TOP3B, CD1D, CXCL12, PODXL, SPATA12, KIR2DL3, LOC101928837, NECAB1, WBP2NL, TRIM3, CDC14C, LOC100506403, CUEDC1, C1QTNF6, IFI27, ACOX2, COLQ, BBOX1, LOC100129098, OTOA, IFITM1, BFSP2, LINC00558, NR0B1,
MST1L, OR2F1, P2RX7, CLMB

Down-regulated or lower (271):
PURPL LOC101928307 GSTT4 HAVCR1P1 REM1 PCOLCE2 LOC731932 ENPP4 RASL10A LOC101927478 ALDOAP2 LOC101929657 RBM11 LOC339622 PNPLA4 SELE LOC101927359 LINC01103 C2orf80 IL15RA TBXT SPP1 SACS HOXC5 LINC01242
CCDC83 SLAIN1 BTF3P11 LOC728690 TNFRSF11B ACTL8 LOC101929210 LOC100129852 CERS1 EEA1 RBBP8NL RGSL1 SYCP2L CHSY3 ESM1 SDR9C7 POU6F2 APOC1 ARGLU1-DT ANKRD18B LOC57399 PITX2 C1QB PELI2 HNRNPA3P1
PYCARD GNLY TTLL2 GPX8 LOC284837 CILK1 KCNJ18 VWA7 BTBD6 ATP13A4-AS1 LOC101929486 RPL10L FAM66C TMEM196 DNM3OS FOSL1 NCKAP5 TFEB UGT1A10 LOC100130548 LOC101928035 FAM167B PWAR5 MIA SNX7
GJB2 UMODL1-AS1 SLX4IP GLTPD2 SDR42E1 TAS1R1 FLJ37201 RNASE11 SLC6A14 EPHX4 INHBE PRR23E DNAJC27-AS1 LOC100506286 ZNF713 KRTAP3-3 SLC22A31 UGT2B28 SAXO2 ARNT2 MC3R LOC93432 LOC101927990 DPY19L2P3 FLJ41455
CIMIP2C ANKRD20A3P TRIM47 LOC100129620 MIR9-2HG EXD1 CHRNA7 RAI2 GUCY1A1 GPR20 LOC340184 PCDH10 DYSF NAALADL2-AS3 SLC47A1 KRTAP17-1 KIF7 FAP PPP4R3C NCAM2 EOMES LOC101927274 INE1 PTGR2 SEL1L2
GUCY1B1 STGC3 SLC52A1 INSYN2A ZNF470 GPR25 ABCC6P1 MPP1 NDST3 ZNF257 BEND6 ZNF613 LOC100506802 UGT1A8 PYGL ADAMTS19 JAZF1-AS1 ZNF804A SPICE1 LOC100293561 LRP12 ARMCX1 PARD3-DT POLR2M SCG3
LCP1 LOC340017 ZFP37 PKIA LINC00488 CLDN16 MLNR TAS2R9 ARL14 SHCBP1 LOC100133089 TTR PTGER2 TMEM239 ELOVL4 HMCN1 MIR100HG HS3ST6 LOC284798 SLIT2 SLC16A1-AS1 DKFZP564C152 USP26 HSH2D TRPC1
LOC100510697 LOC400958 PALM3 TRGV5 KRT6A PZP RTKN2 NKX2-3 SLC22A17 ROBO1 MIR646HG OR1D5 JAKMIP3 PDGFC FIGN CCT8L2 LRRC36 TRAT1 KISS1R FAM90A1 KLHL11 LOC101929279 LINC00895 FZD5 ITPKA
LINC00645 IGL GTF2F2 SSX7 LOC100289070 PTGDR2 RADX VWDE LOC101928012 LOC731852 MLC1 CORO1A LOC101928020 SMN2 GPAT3 C16orf54 HCAR3 KRABD1-AS1 CMTM3 PRG3 NR2F1 TMEM272 KIF27 ABCC4 RNF128
FAM170B ZNF876P NAG18 GABARAPL1 KCNJ8 RAB39B LINC01220 LOC100506171 RAPGEF6 FIMP1 COLEC12 LOC100507190 DPPA2 LYN SGCG LOC200830 UGT8 LMX1A LOC100287037 LRRC70 LOC101927124 ZNF788P ST7-AS1 DLX5 RAG1
LRRC31 LOC100130054 LOC100507745 SLC7A11 BBC3 LOC253573 KIF21A LOC100510495 GUCY2C ADGRA1 PLA2G3 FGF13-AS1 C20orf144 CLCA3P LOC100128922 NDRG4 SIPA1 GDPD3 CYP4X1 OPN1SW EPHX3
